BRD-K53414658_-666_HA1E_6.0_h_10.0_um
Homo sapiens, Harmonizome dataset LINCS L1000 CMAP Signatures of Differentially Expressed Genes for Small Molecules

Set type: small molecule perturbation
Association: gene-small molecule associations by differential expression of gene following small molecule perturbation
Measurement: gene expression by L1000 assay

Increased expression (59):
CIAO3 NDRG1 TOX CDKN1B MBNL2 TXNIP FAM13A MN1 PCP4 FOXO4 PLAAT4 C1QB MAOA FGFR2 PHGDH GNLY NCOA2 GUSBP3 TSPAN13 IFITM1 GBP1 PRUNE2 CEMIP MTHFD2 CCNG2
CACNA2D2 LAMA4 SPOCK1 LGR5 C1R H2BC8 TCF4 AQP1 MYO1D CPS1 OSR2 ABHD4 GLUL DDIT4 H1-10 IFI6 DEPTOR TCF7L2 NUPR1 GZMB C1QA SULF1 PTCH1 RTN1 PIK3C2B
ARHGAP5 PBXIP1 SERPING1 PSAT1 COL3A1 INSIG1 ACKR3 1060P11.3 ADGRG6

Decreased expression (62):
CCN1, RAI14, RFTN1, PLK2, KLF6, TNFRSF12A, TFPI2, RAB11FIP1, CXCL8, NFKBIA, GEM, LIF, DUSP4, TM4SF1, CCND1, DCBLD2, FOSL1, DUSP5, PIK3CD, MAPK6, PHLDA1, DUSP6, RRS1, MOK, HOMER2,
DEFB1, DDX21, MAFF, PPIF, TUBB2A, CXCL1, SMAD3, EGR2, PHLDA2, TGFBR2, PI3, MYC, CD59, NOP16, SPRY2, EGR3, TJP2, IER3, HBEGF, ACTN1, MAP2K3, MIR22HG, NIP7, PTX3, NUP98,
SFRP1, MICAL2, SLPI, SLC43A3, PNP, SOX9, EPHA2, PLAU, PLAUR, MCL1, UGCG, TFRC
